CPC019 VCAP 6H-BRD-K71554540-10.0
Homo sapiens, Enrichr library LINCS L1000 Chem Pert

Set type: genes differentially expressed after treatment with a drug or compound
Resource: https://clue.io/

Up-regulated or higher (23):
- DSP (desmoplakin)
- ACSF2 (acyl-CoA synthetase family member 2)
- EP300 (EP300 lysine acetyltransferase)
- LOXL3 (lysyl oxidase like 3)
- CLEC1B (C-type lectin domain family 1 member B)
- CLN3 (CLN3 lysosomal/endosomal transmembrane protein, battenin)
- DIO1 (iodothyronine deiodinase 1)
- CGRRF1 (cell growth regulator with ring finger domain 1)
- SLC35F6 (solute carrier family 35 member F6)
- CASKIN2 (CASK interacting protein 2)
- CCL18 (C-C motif chemokine ligand 18)
- CALR (calreticulin)
- FEZ2 (fasciculation and elongation protein zeta 2)
- EGFR (epidermal growth factor receptor)
- PPP2R5A (protein phosphatase 2 regulatory subunit B'alpha)
- KCNK1 (potassium two pore domain channel subfamily K member 1)
- CAMSAP1 (calmodulin regulated spectrin associated protein 1)
- ELK4 (ETS transcription factor ELK4)
- ALDOA (aldolase, fructose-bisphosphate A)
- IDH2 (isocitrate dehydrogenase (NADP(+)) 2)
- C14orf93 (chromosome 14 open reading frame 93)
- LMF2 (lipase maturation factor 2)
- CSNK1A1 (casein kinase 1 alpha 1)

Down-regulated or lower (40):
- ABCC5 (ATP binding cassette subfamily C member 5)
- AHCYL2 (adenosylhomocysteinase like 2)
- ALG12 (ALG12 alpha-1,6-mannosyltransferase)
- APBB2 (amyloid beta precursor protein binding family B member 2)
- AQP7 (aquaporin 7)
- BAHCC1 (BAH domain and coiled-coil containing 1)
- BBIP1 (BBSome interacting protein 1)
- CAPN1 (calpain 1)
- CD24 (CD24 molecule)
- CDC42EP4 (CDC42 effector protein 4)
- COL4A3 (collagen type IV alpha 3 chain)
- CYSLTR2 (cysteinyl leukotriene receptor 2)
- DENR (density regulated re-initiation and release factor)
- DICER1 (dicer 1, ribonuclease III)
- DKK3 (dickkopf Wnt signaling pathway inhibitor 3)
- FUBP1 (far upstream element binding protein 1)
- JAK1 (Janus kinase 1)
- KIF18B (kinesin family member 18B)
- KLK13 (kallikrein related peptidase 13)
- LMX1B (LIM homeobox transcription factor 1 beta)
- NR3C1 (nuclear receptor subfamily 3 group C member 1)
- POLR1HASP (POLR1H antisense, pseudogene)
- PPWD1 (peptidylprolyl isomerase domain and WD repeat containing 1)
- RAB11FIP2 (RAB11 family interacting protein 2)
- STK38 (serine/threonine kinase 38)
- TCF21 (transcription factor 21)
- TEX10 (testis expressed 10)
- TM4SF1 (transmembrane 4 L six family member 1)
- ZNF148 (zinc finger protein 148)
- ZNF783 (zinc finger protein 783)
- ZNF787 (zinc finger protein 787)
- ZNF79 (zinc finger protein 79)
- ZNF839 (zinc finger protein 839)
- ZNF84 (zinc finger protein 84)
- ZNHIT2 (zinc finger HIT-type containing 2)
- ZNHIT3 (zinc finger HIT-type containing 3)
- ZNHIT6 (zinc finger HIT-type containing 6)
- ZNRF4 (zinc and ring finger 4)
- ZP2 (zona pellucida glycoprotein 2)
- ZSCAN12 (zinc finger and SCAN domain containing 12)
